CPC009 HEPG2 6H-BRD-K53461563-10.0
Homo sapiens, Enrichr library LINCS L1000 Chem Pert

Set type: genes differentially expressed after treatment with a drug or compound
Resource: https://clue.io/

Up-regulated or higher (68):
ALDH3A1, APAF1, APBA1, AQP1, ARIH1, ATP11A, ATP5F1D, ATP5MJ, BMP10, C1orf35, C5, CACNA1I, CACNG4, CACNG5, CADM4, CALU, CAP1, CARMIL1, CCL18, CDKN3, CEP76, CHD8, CLEC4M, CPD, CYP51A1,
DKK3, DMWD, DST, DYNC1LI2, EIF4E2, EN1, EPOR, ERG, FAXDC2, FBXO9, GABRB3, GUSBP11, HINT1, HNRNPH2, HTR5A, IGHM, INF2, JPT2, KIF5C, KLHL26, LAP3, MSRA, NALF2, NOX4, NQO2,
NR0B2, PDE4DIP, PLCE1, PRPF18, PYCR1, RAC2, RNGTT, RPAIN, RRP1B, SH3BP5, SLC14A2, SLC5A6, TBC1D1, TGM3, UTP14A, ZNF148, ZNF512B, ZWILCH

Down-regulated or lower (50):
- ABCC6 (ATP binding cassette subfamily C member 6)
- ACOX1 (acyl-CoA oxidase 1)
- ADA (adenosine deaminase)
- ADGRB1 (adhesion G protein-coupled receptor B1)
- AKR7A3 (aldo-keto reductase family 7 member A3)
- ALCAM (activated leukocyte cell adhesion molecule)
- APOA1 (apolipoprotein A1)
- ARHGAP25 (Rho GTPase activating protein 25)
- ARPC2 (actin related protein 2/3 complex subunit 2)
- ATP6V0C (ATPase H+ transporting V0 subunit c)
- ATP6V0E1 (ATPase H+ transporting V0 subunit e1)
- ATXN7L1 (ataxin 7 like 1)
- BAHD1 (bromo adjacent homology domain containing 1)
- CAMSAP2 (calmodulin regulated spectrin associated protein family member 2)
- CASP10 (caspase 10)
- CRB1 (crumbs cell polarity complex component 1)
- CUL4B (cullin 4B)
- CYB5B (cytochrome b5 type B)
- CYP1A1 (cytochrome P450 family 1 subfamily A member 1)
- DAXX (death domain associated protein)
- DCAF7 (DDB1 and CUL4 associated factor 7)
- DDX17 (DEAD-box helicase 17)
- DKC1 (dyskerin pseudouridine synthase 1)
- DNTTIP2 (deoxynucleotidyltransferase terminal interacting protein 2)
- EGFR (epidermal growth factor receptor)
- EIF4B (eukaryotic translation initiation factor 4B)
- EML3 (EMAP like 3)
- FAT1 (FAT atypical cadherin 1)
- GAR1 (GAR1 ribonucleoprotein)
- GATA2 (GATA binding protein 2)
- GINS3 (GINS complex subunit 3)
- GNAS (GNAS complex locus)
- GPAA1 (glycosylphosphatidylinositol anchor attachment 1)
- HEXIM1 (HEXIM P-TEFb complex subunit 1)
- HLA-DRB6 (major histocompatibility complex, class II, DR beta 6 (pseudogene))
- IFNA2 (interferon alpha 2)
- IRF5 (interferon regulatory factor 5)
- ISL1 (ISL LIM homeobox 1)
- KCNK5 (potassium two pore domain channel subfamily K member 5)
- KPLCE (KPRP N-terminal and LCE C-terminal like protein)
- L1CAM (L1 cell adhesion molecule)
- MBNL2 (muscleblind like splicing regulator 2)
- MELK (maternal embryonic leucine zipper kinase)
- NMT1 (N-myristoyltransferase 1)
- NRG1 (neuregulin 1)
- OLFML2B (olfactomedin like 2B)
- OPRM1 (opioid receptor mu 1)
- RRAGA (Ras related GTP binding A)
- SGF29 (SAGA complex associated factor 29)
- UTP25 (UTP25 small subunit processome component)
